Organism: Homo sapiens
Source: Enrichr library L1000 Kinase and GPCR Perturbations
Set type: genes differentially expressed after knockdown, knockout, mutation or overexpression of the named gene
Resource: https://clue.io/

Up-regulated or higher (300):
AANAT, ABHD8, ABL2, ADAMTS8, ADRA1D, AGER, AGGF1, AGTR2, ANKZF1, ANXA2P1, ARMC9, ASIC2, ATP2B3, BAIAP2, BCL2L10, BLCAP, BOK, C19orf73, C3orf36, C5AR2, CABP1, CABP2, CACNA1G, CADPS, CAMK2A,
CBLB, CCDC40, CCDC85B, CCIN, CCT8L2, CD101, CEMIP2, CEP250, CFAP74, CHRNA4, CHRNE, CNKSR2, CNOT4, COA1, COL19A1, CPLANE2, CREBBP, CRHR1, CRX, CRYAA, CRYBB2P1, CRYBB3, CSF3, CTAGE11P, DCLK2,
DDX28, DLC1, DRD4, E2F3, E4F1, EDIL3, EIF5B, ELK4, ESR1, ESS2, ETV2, ETV3, EXTL1, FAM120C, FAM162A, FBXO11, FDFT1, FEZF2, FFAR3, FGF18, FKBPL, FLJ13224, FLJ20712, FN3K, FNDC8,
FOXL1, FSCN2, GBX1, GDF11, GIPR, GJA9, GLP2R, GNAT1, GOLGA8G, GOSR2, GPATCH2L, GPR157, GPR25, GPR32, GRIA1, GRIN1, GRK1, GRM5, GRM6, GUCY1A2, GUCY2F, GYPE, H2AC15, H2BC13, H4C7,
HABP4, HBBP1, HCN2, HEMK2, HESX1, HIC1, HIF3A, HIGD1B, HMGA2, HNMT, HOXD9, HSF2BP, HUS1, ICAM5, IFNW1, IGF1R, ING1, INSL6, ISG20L2, ITPKA, JAK3, KALRN, KCNC2, KCNG1, KCNJ4,
KCNV1, KERA, KISS1, KLHL18, KLK14, KPLCE, KRT19P2, KRT37, KRT8, L3MBTL1, LAD1, LAMA1, LDLR, LFNG, LHX1, LINC00474, LINC02249, LLPH, LOC100130354, LOC100131825, LOC440792, LPCAT4, LRRC3, LY6G6E, MATN4,
MC3R, MED18, MIF, MIP, MMP27, MOS, MPIG6B, MRNIP, MRPS12, MTNR1B, MYL5, MYO7B, MYO9B, MYOG, N4BP2L2-IT2, NCKIPSD, NDUFAF5, NDUFB7, NEK1, NEURL1, NEUROG3, NKX2-5, NOS2, NPHP1, NPHP4,
NR2E3, NR5A1, NRL, NTN3, NTSR2, OGFOD2, OPRD1, OR2F1, OTOF, OTUD4, PANX1, PCDHA10, PDE6B, PDE7B, PDIA2, PEX26, PEX5, PFKFB2, PHF24, PIN1P1, PKDREJ, PLA2G3, PLCH2, PLEKHA6, PMFBP1,
POFUT2, PPP1R14D, PPY2P, PQBP1, PRDM9, PRKAA2, PRLH, PRMT8, PRO2012, PRO2964, PTPN21, PVT1, RAB6B, RAD51B, RAPSN, RASGRF1, REV1, REXO4, RFPL1S, RFXAP, RGS7, RLBP1, RNF6, ROCK2, RPL13A,
RPL7A, RPS28, RYR2, SACK1E, SCML2, SCN1A, SCRT1, SEMA3D, SERGEF, SHANK1, SIGLEC8, SIN3B, SLC26A6, SLC9A2, SMIM2, SMIM8, SNIP1, SNTB2, SOCS3, SOX5, SP3P, SQOR, ST3GAL2, STK4, SUGP1,
SUPT7L, SYN3, SYT12, TAF6L, TCP10L3, TFPT, TGIF2, THNSL1, THSD4, TIMM8A, TMC7, TMEM33, TMLHE, TRBC2, TRBV10-2, TREML2, TRMT1, TRPM8, TSKS, TTLL3, UCP1, URB1, VENTX, VWA7, WDR33,
WNT2B, WNT3, WNT6, XCR1, ZBP1, ZBTB7A, ZC2HC1C, ZIC4, ZNF134, ZNF174, ZNF224, ZNF266, ZNF335, ZNF343, ZNF41, ZNF419, ZNF484, ZNF614, ZNF639, ZNF654, ZNF74, ZNF787, ZNHIT2, ZSCAN12, ZXDB

Down-regulated or lower (300):
RET FCN2 HTR5A COX10 PKMYT1 GGT5 LRRC37BP1 RPL15 STMN3 MBTPS2 CPD CACNA1F PREX2 GPR45 HCFC1 HDAC6 TUBA8 HTR1A MNX1 ERN2 LILRA6 POU3F2 LRCH4 MUC8 GAS8-AS1
SUPT6H ONECUT1 PRRC2A TRMT9B BLVRA CYP2U1 MIA2 LRRC1 KIAA1654 FOXD2 DOLPP1 KIR2DL1 HOXC11 LOC79999 NEUROD6 DPF3 PLD2 BRD3 MASP1 PSPN TRAK2 ZNF286A PML OR52A1 SIRT6
GEMIN8 OCA2 IFNA4 LPGAT1 LGALS14 CASR OR10C1 FLOT2 CACFD1 TAAR3P INTS1 IQCK SFPQ IGH TBX6 HFE SH2B1 EMILIN2 ATG13 VIPR2 TAS2R7 CAB39L PRM1 CDK2 SMG6
SMAD4 HIP1R DMC1 LOC100288594 ICMT CDC40 CRAT STK11 EIF4G2 ARMH3 ARHGAP1 TEX13B OR2B2 CNGB3 ZNF507 MADCAM1 ZNRF4 BICDL1 NCAPH2 RPL30 HMGB1 SMARCD1 ZNF446 HAP1 ICA1
CLDN17 PAX9 RAB40C SCN8A BUB1 PRODH2 C22orf46P IGLV6-57 DLX4 CD81 LLGL1 SNX27 GLP1R SRCAP HAAO KCNC3 RORC DNAH2 TNKS SPACA1 SLC25A30 ZNF221 DALRD3 ZNF197 LOC100130741
ZNF444 MAGEA8 TECTA TRIM3 LMF2 MAPRE2 RPS15 CATSPERZ IL17RC GIT1 UBQLN3 LOC80054 IFNA14 ZNF764 IFNA6 FOXP3 HNF4G WAS TADA2A PKD2L2 NUP188 IGHG1 HOXC13 FAM76A KCNA4
NOCT KCNA2 RPS29 CAMKK2 PLEKHG6 NCR1 HECW1 PFKFB1 KRTAP5-8 C14ORF56 DOC2B PADI1 HTR7 HGH1 KCNJ5 FBXL2 DENND6B LRRN2 INCENP SRP9 FGF6 SLC19A4P FOXE3 HNRNPH1 ARHGEF10
HBS1L MPP2 KIR2DL2 ERVMER34-1 PCBD1 UBC RAB3IL1 LOXL3 SLC5A7 KIR3DX1 C10orf95 GRM2 MYBPC3 SCIN PPP2R1B DCTN2 SEMA4G FRMD8 EIF3F OR5I1 COPA GPR137 GDAP2 CYLC1 TIA1
NRXN1 RPS6KA6 CYP1A2 KHDC1L SLC15A1 ULBP1 CRHR2 IGHA1 FZR1 RAD54L2 MED20 NAGLU IKZF2 CCHCR1 QRICH1 RPL7 FMNL1 GSK3A PCNA MXD3 RASGRP2 GSN-AS1 FGF22 AQP7 PHLDB1
TCOF1 TMPRSS11D GTSE1 TBX5 RIBC2 CFL1 SORBS3 PLAC4 VPS52 LAT2 PNPLA2 HOXD13 CIRBP GRK2 PMS2P2 SYNGR1 N4BP3 NCR2 ELAC1 USP33 H6PD DRD5 SLC12A4 SLCO1A2 ADAM18
BICRA ZP2 DRC4 FBXO40 FLJ11292 AVPR1B NR1I3 DNAJC16 AXIN1 SHBG PPARA LRRC75B LOC57399 CFAP70 HNRNPD RND2 RPS15A MAP4 KLK15 ATF7IP TPSG1 ERAP1 VN1R1 LOC100131510 GJA8
ADAM20 TP63 RABL3 ASIC1 IRX4 GLI1 RAB2A PPP2R5D USP49 MORF4L1 ZNF287 SLC5A5 PCDHGC3 PHF8 RHBG RNPEPL1 MED25 RNF185 TOP3A EFR3B MADD MAP7D3 COL4A3 FUT4 GOSR1

Set: P2RY2 knockdown 96h A549
